# BRD-K26818574_-666_MCF7_6.0_h_10.0_um

Organism: Homo sapiens
Source: Harmonizome dataset LINCS L1000 CMAP Signatures of Differentially Expressed Genes for Small Molecules
Set type: small molecule perturbation
Association: gene-small molecule associations by differential expression of gene following small molecule perturbation
Measurement: gene expression by L1000 assay

Increased expression (13):
- NTS (neurotensin)
- CD36 (CD36 molecule (CD36 blood group))
- EPHB2 (EPH receptor B2)
- H1-2 (H1.2 linker histone, cluster member)
- LSM1 (LSM1 homolog, mRNA degradation associated)
- TSPAN5 (tetraspanin 5)
- INSIG1 (insulin induced gene 1)
- FOSB (FosB proto-oncogene, AP-1 transcription factor subunit)
- 1060P11.3
- VSNL1 (visinin like 1)
- MYB (MYB proto-oncogene, transcription factor)
- H2AC6 (H2A clustered histone 6)
- SPON1 (spondin 1)

Decreased expression (6):
- HSPA8 (heat shock protein family A (Hsp70) member 8)
- RFTN1 (raftlin, lipid raft linker 1)
- KRT14 (keratin 14)
- TMSB15A (thymosin beta 15A)
- HSPA1A (heat shock protein family A (Hsp70) member 1A)
- LITAF (lipopolysaccharide induced TNF factor)
